Organism: Homo sapiens
Source: Enrichr library LINCS L1000 Chem Pert
Set type: genes differentially expressed after treatment with a drug or compound
Resource: https://clue.io/

Up-regulated or higher (43):
APOC4 ASGR2 BTK CCDC81 CCHCR1 CEP135 CTBP2 CXCR4 DKC1 DYNC1LI2 EDA2R EGOT GATA3 GMFB HLF HLTF IFT81 IMPDH1 LAMB4 LPAR2 MAPK13 MTMR8 NALF2 NQO2 OLFML2B
OPRM1 PLEKHJ1 PLXNA1 PPP1R14B RAB4A RAP1GAP RGS5 RPA1 RPL18 RREB1 SIKE1 SLC26A1 SLC3A2 SMYD3 SSTR3 TLR5 TM9SF2 TMT1A

Down-regulated or lower (30):
- ADAR (adenosine deaminase RNA specific)
- ALOX5AP (arachidonate 5-lipoxygenase activating protein)
- APOOL (apolipoprotein O like)
- ATP6V0C (ATPase H+ transporting V0 subunit c)
- BCAR3 (BCAR3 adaptor protein, NSP family member)
- BLOC1S1 (biogenesis of lysosomal organelles complex 1 subunit 1)
- BMAL1 (basic helix-loop-helix ARNT like 1)
- CCNA2 (cyclin A2)
- CEP76 (centrosomal protein 76)
- CHIC2 (cysteine rich hydrophobic domain 2)
- CLPP (caseinolytic mitochondrial matrix peptidase proteolytic subunit)
- CXCL2 (C-X-C motif chemokine ligand 2)
- DAZAP2 (DAZ associated protein 2)
- DDX28 (DEAD-box helicase 28)
- DTNA (dystrobrevin alpha)
- EDA (ectodysplasin A)
- EGF (epidermal growth factor)
- EHD1 (EH domain containing 1)
- G3BP1 (G3BP stress granule assembly factor 1)
- GRB10 (growth factor receptor bound protein 10)
- GZMK (granzyme K)
- HAT1 (histone acetyltransferase 1)
- HAVCR1 (hepatitis A virus cellular receptor 1)
- HESX1 (HESX homeobox 1)
- NFIB (nuclear factor I B)
- NRIP1 (nuclear receptor interacting protein 1)
- PAPPA2 (pappalysin 2)
- PPP6R1 (protein phosphatase 6 regulatory subunit 1)
- PTPRF (protein tyrosine phosphatase receptor type F)
- TRAF5 (TNF receptor associated factor 5)

Set: CPD002 MCF7 6H-opipramol dihydrochloride-10.0
